# CPC011 A549 6H-tacrolimus-10.0

Organism: Homo sapiens
Source: Enrichr library LINCS L1000 Chem Pert
Set type: genes differentially expressed after treatment with a drug or compound
Resource: https://clue.io/

Up-regulated or higher (79):
- IGFBP1 (insulin like growth factor binding protein 1)
- CMAS (cytidine monophosphate N-acetylneuraminic acid synthetase)
- ADA (adenosine deaminase)
- UGGT1 (UDP-glucose glycoprotein glucosyltransferase 1)
- XK (X-linked Kx blood group antigen, Kell and VPS13A binding protein)
- ABCD3 (ATP binding cassette subfamily D member 3)
- DNASE2 (deoxyribonuclease 2, lysosomal)
- AURKA (aurora kinase A)
- ARFIP1 (ARF interacting protein 1)
- UBQLN2 (ubiquilin 2)
- GLP2R (glucagon like peptide 2 receptor)
- ZNF451 (zinc finger protein 451)
- ATF4 (activating transcription factor 4)
- BTF3P11 (basic transcription factor 3 pseudogene 11)
- LGI1 (leucine rich glioma inactivated 1)
- LOX (lysyl oxidase)
- PTPRF (protein tyrosine phosphatase receptor type F)
- CEP85 (centrosomal protein 85)
- RASGRF1 (Ras protein specific guanine nucleotide releasing factor 1)
- BTBD2 (BTB domain containing 2)
- BCAP29 (B cell receptor associated protein 29)
- AP1M2 (adaptor related protein complex 1 subunit mu 2)
- SLC5A6 (solute carrier family 5 member 6)
- GFAP (glial fibrillary acidic protein)
- APIP (APAF1 interacting protein)
- BCR (BCR activator of RhoGEF and GTPase)
- DMAC2 (distal membrane arm assembly component 2)
- COCH (cochlin)
- ELOVL6 (ELOVL fatty acid elongase 6)
- ATP13A1 (ATPase 13A1)
- CACNG5 (calcium voltage-gated channel auxiliary subunit gamma 5)
- ATP5PF (ATP synthase peripheral stalk subunit F6)
- CDC23 (cell division cycle 23)
- ANXA11 (annexin A11)
- NPY (neuropeptide Y)
- MNAT1 (MNAT1 component of CDK activating kinase)
- RRN3 (RNA polymerase I transcription factor RRN3)
- ASB4 (ankyrin repeat and SOCS box containing 4)
- AHCYL2 (adenosylhomocysteinase like 2)
- CDC14B (cell division cycle 14B)
- DBP (D-box binding PAR bZIP transcription factor)
- PTGDR (prostaglandin D2 receptor)
- NPAS2 (neuronal PAS domain protein 2)
- RETREG2 (reticulophagy regulator family member 2)
- ADH5 (alcohol dehydrogenase 5 (class III), chi polypeptide)
- ATP9B (ATPase phospholipid transporting 9B)
- CACNG4 (calcium voltage-gated channel auxiliary subunit gamma 4)
- AFF1 (ALF transcription elongation factor 1)
- EDA (ectodysplasin A)
- ATP6V0E1 (ATPase H+ transporting V0 subunit e1)
- COPS8 (COP9 signalosome subunit 8)
- CAPN1 (calpain 1)
- TRIM13 (tripartite motif containing 13)
- DPH2 (diphthamide biosynthesis 2)
- ERG28 (ergosterol biosynthesis 28 homolog)
- FRZB (frizzled related protein)
- HCN2 (hyperpolarization activated cyclic nucleotide gated potassium and sodium channel 2)
- NPHP4 (nephrocystin 4)
- DNAJC6 (DnaJ heat shock protein family (Hsp40) member C6)
- SMYD3 (SET and MYND domain containing 3)
- NOL3 (nucleolar protein 3)
- RRAGA (Ras related GTP binding A)
- CYTH1 (cytohesin 1)
- PLS1 (plastin 1)
- CUL5 (cullin 5)
- ZNF586 (zinc finger protein 586)
- CDC14A (cell division cycle 14A)
- YJU2 (YJU2 splicing factor homolog)
- TMEM109 (transmembrane protein 109)
- ADRA2A (adrenoceptor alpha 2A)
- LAP3 (leucine aminopeptidase 3)
- CASP6 (caspase 6)
- ADCYAP1 (adenylate cyclase activating polypeptide 1)
- NR3C1 (nuclear receptor subfamily 3 group C member 1)
- GJB5 (gap junction protein beta 5)
- EIF3M (eukaryotic translation initiation factor 3 subunit M)
- C5 (complement C5)
- APBB2 (amyloid beta precursor protein binding family B member 2)
- GULP1 (GULP PTB domain containing engulfment adaptor 1)

Down-regulated or lower (58):
- NUP93 (nucleoporin 93)
- GDPD5 (glycerophosphodiester phosphodiesterase domain containing 5)
- AMACR (alpha-methylacyl-CoA racemase)
- ARHGAP35 (Rho GTPase activating protein 35)
- RAC2 (Rac family small GTPase 2)
- EGFR (epidermal growth factor receptor)
- CHL1 (cell adhesion molecule L1 like)
- ERLIN1 (ER lipid raft associated 1)
- C1RL (complement C1r subcomponent like)
- ABHD6 (abhydrolase domain containing 6, acylglycerol lipase)
- PTK2B (protein tyrosine kinase 2 beta)
- NPC1 (NPC intracellular cholesterol transporter 1)
- LOC440434
- EPAS1 (endothelial PAS domain protein 1)
- AGPAT4 (1-acylglycerol-3-phosphate O-acyltransferase 4)
- IFRD1 (interferon related developmental regulator 1)
- COL10A1 (collagen type X alpha 1 chain)
- LCOR (ligand dependent nuclear receptor corepressor)
- DBH (dopamine beta-hydroxylase)
- EFCAB11 (EF-hand calcium binding domain 11)
- GAPDH (glyceraldehyde-3-phosphate dehydrogenase)
- PXN (paxillin)
- ANGPT2 (angiopoietin 2)
- BET1 (Bet1 golgi vesicular membrane trafficking protein)
- CD36 (CD36 molecule (CD36 blood group))
- BHLHE40 (basic helix-loop-helix family member e40)
- FDFT1 (farnesyl-diphosphate farnesyltransferase 1)
- XBP1 (X-box binding protein 1)
- GRM1 (glutamate metabotropic receptor 1)
- LHCGR (luteinizing hormone/choriogonadotropin receptor)
- CREM (cAMP responsive element modulator)
- CDHR1 (cadherin related family member 1)
- PRR5 (proline rich 5)
- SNHG20 (small nucleolar RNA host gene 20)
- PRPF18 (pre-mRNA processing factor 18)
- DNAH9 (dynein axonemal heavy chain 9)
- LDLRAP1 (low density lipoprotein receptor adaptor protein 1)
- NPR2 (natriuretic peptide receptor 2)
- G6PC2 (glucose-6-phosphatase catalytic subunit 2)
- P4HTM (prolyl 4-hydroxylase, transmembrane)
- HLA-DRA (major histocompatibility complex, class II, DR alpha)
- CIZ1 (CDKN1A interacting zinc finger protein 1)
- KCNJ12 (potassium inwardly rectifying channel subfamily J member 12)
- PLEKHH3 (pleckstrin homology, MyTH4 and FERM domain containing H3)
- ZNF821 (zinc finger protein 821)
- CARMIL1 (capping protein regulator and myosin 1 linker 1)
- EPRS1 (glutamyl-prolyl-tRNA synthetase 1)
- AGO1 (argonaute RISC component 1)
- HSPA1A (heat shock protein family A (Hsp70) member 1A)
- AGPAT3 (1-acylglycerol-3-phosphate O-acyltransferase 3)
- SCAF4 (SR-related CTD associated factor 4)
- RPL31 (ribosomal protein L31)
- GYG2 (glycogenin 2)
- ITGB2 (integrin subunit beta 2)
- EHD3 (EH domain containing 3)
- PROS1 (protein S)
- SYK (spleen associated tyrosine kinase)
- SH3BP5 (SH3 domain binding protein 5)
